# CPC006 A673 6H-16-hydroxytriptolide-0.08

Organism: Homo sapiens
Source: Enrichr library LINCS L1000 Chem Pert
Set type: genes differentially expressed after treatment with a drug or compound
Resource: https://clue.io/

Up-regulated or higher (52):
GCLC, SEC61A2, CCNB1, PROM1, ATP6V0A1, IL16, EHMT1, ATP1B1, ACOT9, ABR, CCL17, MFNG, DRAP1, DICER1, CD4, SNTB2, LRCH1, HUNK, TAF6, ULK2, IKZF1, COPS8, MIIP, BTF3P11, AFF1,
TMEM156, RRN3, C10orf95, BCKDHB, ATAD2, ELL, FAS, CDC42, CEBPD, ACSBG1, APOBEC3B, AGRN, CYP1A2, NPAS2, CYP51A1, ANK3, CNPY3, ASCL1, ALPK3, HUS1, APOBEC3A, COL4A3, ITCH, PGRMC1, ADAM28,
DDX17, DKK3

Down-regulated or lower (78):
- HINT1 (histidine triad nucleotide binding protein 1)
- ZWINT (ZW10 interacting kinetochore protein)
- ZXDB (zinc finger X-linked duplicated B)
- GNA15 (G protein subunit alpha 15)
- ASMTL-AS1 (ASMTL antisense RNA 1)
- CCKBR (cholecystokinin B receptor)
- PPOX (protoporphyrinogen oxidase)
- HDAC6 (histone deacetylase 6)
- ZSWIM1 (zinc finger SWIM-type containing 1)
- CUL9 (cullin 9)
- LSM14A (LSM14A mRNA processing body assembly factor)
- CREB1 (cAMP responsive element binding protein 1)
- FASTKD5 (FASTK mitochondrial RNA regulator 5)
- DICER1 (dicer 1, ribonuclease III)
- AP3S2 (adaptor related protein complex 3 subunit sigma 2)
- MNAT1 (MNAT1 component of CDK activating kinase)
- C5 (complement C5)
- TBC1D1 (TBC1 domain family member 1)
- PMP22 (peripheral myelin protein 22)
- AMDHD2 (amidohydrolase domain containing 2)
- TMEM230 (transmembrane protein 230)
- FASTKD1 (FASTK mitochondrial RNA regulator 1)
- GRM1 (glutamate metabotropic receptor 1)
- GABRR2 (gamma-aminobutyric acid type A receptor subunit rho2)
- ZNF821 (zinc finger protein 821)
- BAZ2A (bromodomain adjacent to zinc finger domain 2A)
- NR3C1 (nuclear receptor subfamily 3 group C member 1)
- IGF1R (insulin like growth factor 1 receptor)
- HADH (hydroxyacyl-CoA dehydrogenase)
- CYP1A1 (cytochrome P450 family 1 subfamily A member 1)
- ADRB3 (adrenoceptor beta 3)
- DNAH9 (dynein axonemal heavy chain 9)
- ACSF2 (acyl-CoA synthetase family member 2)
- COPZ1 (coat protein complex I subunit zeta 1)
- CTF1 (cardiotrophin 1)
- EML4 (EMAP like 4)
- SPEN (spen family transcriptional repressor)
- AOX1 (aldehyde oxidase 1)
- MVB12B (multivesicular body subunit 12B)
- CASP3 (caspase 3)
- KLHL21 (kelch like family member 21)
- ZNF586 (zinc finger protein 586)
- L1CAM (L1 cell adhesion molecule)
- HLA-DRA (major histocompatibility complex, class II, DR alpha)
- ZXDC (ZXD family zinc finger C)
- IL13RA1 (interleukin 13 receptor subunit alpha 1)
- NPR2 (natriuretic peptide receptor 2)
- HOXB8 (homeobox B8)
- FAM149B1 (family with sequence similarity 149 member B1)
- TBC1D9 (TBC1 domain family member 9)
- DDR1 (discoidin domain receptor tyrosine kinase 1)
- TP53BP1 (tumor protein p53 binding protein 1)
- EYA2 (EYA transcriptional coactivator and phosphatase 2)
- OXA1L (OXA1L mitochondrial inner membrane insertase)
- CMAS (cytidine monophosphate N-acetylneuraminic acid synthetase)
- ZNF83 (zinc finger protein 83)
- PTPRF (protein tyrosine phosphatase receptor type F)
- REEP5 (receptor accessory protein 5)
- FKBP14 (FKBP prolyl isomerase 14)
- IFNA2 (interferon alpha 2)
- CYLD (CYLD lysine 63 deubiquitinase)
- TBC1D9B (TBC1 domain family member 9B)
- ZWILCH (zwilch kinetochore protein)
- SMNDC1 (survival motor neuron domain containing 1)
- GLUL (glutamate-ammonia ligase)
- CALU (calumenin)
- SNHG20 (small nucleolar RNA host gene 20)
- ASCL1 (achaete-scute family bHLH transcription factor 1)
- APMAP (adipocyte plasma membrane associated protein)
- ZSCAN2 (zinc finger and SCAN domain containing 2)
- LDB3 (LIM domain binding 3)
- PAGR1 (PAXIP1 associated glutamate rich protein 1)
- LPGAT1 (lysophosphatidylglycerol acyltransferase 1)
- ARL4A (ARF like GTPase 4A)
- FEZ2 (fasciculation and elongation protein zeta 2)
- ZSCAN18 (zinc finger and SCAN domain containing 18)
- TMEM97 (transmembrane protein 97)
- UBQLN2 (ubiquilin 2)
